Gene set: LJP008 A549 24H-JW55-10
Species: Homo sapiens
Database: Enrichr library LINCS L1000 Chem Pert
Set type: genes differentially expressed after treatment with a drug or compound
Resource: https://clue.io/

Up-regulated or higher (6):
CKB, HOXC6, PRKACB, RAP1GAP, SCNN1A, VNN1

Down-regulated or lower (6):
- TAGLN (transgelin)
- CAV1 (caveolin 1)
- CCN1 (cellular communication network factor 1)
- CCN2 (cellular communication network factor 2)
- DDX3Y (DEAD-box helicase 3 Y-linked)
- IGHM (immunoglobulin heavy constant mu)
